# LJP005 HS578T 24H-GSK-1059615-3.33

Organism: Homo sapiens
Source: Enrichr library LINCS L1000 Chem Pert
Set type: genes differentially expressed after treatment with a drug or compound
Resource: https://clue.io/

Up-regulated or higher (122):
A2M ADAMTS5 AMIGO2 ANGPTL2 ANK3 ANKRD36B APOD ASPN BLNK C6orf62 CALM3 CCN2 CCND1 CCNG2 CD22 CD44 CD9 CDK19 CHI3L1 CHN2 CITED2 CLDN8 CSGALNACT1 CYRIA CYTH1
DKK1 DLX2 DUSP6 EFEMP1 EGR1 EGR3 EPCAM EPHA3 EPS8 EREG F13A1 FAM8A1 FGF13 FN1 FOXO4 FUT9 FZD7 GAA GABRP GAD1 GFUS GPR37 GPX3 GSN H2BC8
HBP1 HDAC6 HMGA2 HOMER3 IGBP1 IGFBP1 IGFBP5 IKZF1 IL6 IMPDH2 IRS1 ITGAV IVNS1ABP LMO2 LXN MAN2A1 MDFIC ME3 MEF2C MGP MXRA7 NR4A2 NT5E OGT P2RX4
P4HTM PARP8 PDE4B PEG3 PIK3IP1 PILRB PLCG2 PLK2 POSTN PTN RASA1 RBP1 RGL2 RGS2 RNASET2 SAT1 SELENOP SEMA3C SERPINE1 SFRP1 SH3YL1 SLC1A1 SLC2A10 SLC35E2B SLC6A14
SMAD3 SNHG32 SOD2 SOX4 SPOCK1 SPP1 SPRY2 ST3GAL5 STC1 STX1A SYNM TANK TFPI2 TM4SF1 TPBG TRAK2 TRPS1 TTC3 TXNIP USP34 VEGFC WDR37

Down-regulated or lower (92):
- AK4 (adenylate kinase 4)
- AKR1B10 (aldo-keto reductase family 1 member B10)
- ALDH1A1 (aldehyde dehydrogenase 1 family member A1)
- ALDH3A1 (aldehyde dehydrogenase 3 family member A1)
- ALDOA (aldolase, fructose-bisphosphate A)
- AQP3 (aquaporin 3 (Gill blood group))
- ARHGEF40 (Rho guanine nucleotide exchange factor 40)
- ASCC3 (activating signal cointegrator 1 complex subunit 3)
- ATF6 (activating transcription factor 6)
- ATP1B1 (ATPase Na+/K+ transporting subunit beta 1)
- BANF1 (barrier to autointegration nuclear assembly factor 1)
- BCHE (butyrylcholinesterase)
- BNIP3 (BCL2 interacting protein 3)
- CCND3 (cyclin D3)
- CDC6 (cell division cycle 6)
- CENPU (centromere protein U)
- CHEK2 (checkpoint kinase 2)
- COL5A1 (collagen type V alpha 1 chain)
- CTPS1 (CTP synthase 1)
- CXCL10 (C-X-C motif chemokine ligand 10)
- CXCL9 (C-X-C motif chemokine ligand 9)
- CYB5A (cytochrome b5 type A)
- CYCS (cytochrome c, somatic)
- DDIT4 (DNA damage inducible transcript 4)
- DHCR24 (24-dehydrocholesterol reductase)
- DTL (denticleless E3 ubiquitin protein ligase adapter)
- DUT (deoxyuridine triphosphatase)
- EBP (EBP cholestenol delta-isomerase)
- EGLN3 (egl-9 family hypoxia inducible factor 3)
- EIF4EBP1 (eukaryotic translation initiation factor 4E binding protein 1)
- ELOVL6 (ELOVL fatty acid elongase 6)
- FADS1 (fatty acid desaturase 1)
- FDFT1 (farnesyl-diphosphate farnesyltransferase 1)
- FEN1 (flap structure-specific endonuclease 1)
- FGFR2 (fibroblast growth factor receptor 2)
- FGFR3 (fibroblast growth factor receptor 3)
- FOLR1 (folate receptor alpha)
- GALE (UDP-galactose-4-epimerase)
- GBP1 (guanylate binding protein 1)
- GINS1 (GINS complex subunit 1)
- GINS2 (GINS complex subunit 2)
- GSTP1 (glutathione S-transferase pi 1)
- GTF2A2 (general transcription factor IIA subunit 2)
- HMGCS1 (3-hydroxy-3-methylglutaryl-CoA synthase 1)
- HSD17B12 (hydroxysteroid 17-beta dehydrogenase 12)
- IL32 (interleukin 32)
- KRT14 (keratin 14)
- KRT17 (keratin 17)
- KRT5 (keratin 5)
- KRT7 (keratin 7)
- LAMP3 (lysosome associated membrane protein 3)
- LAPTM4B (lysosomal protein transmembrane 4 beta)
- LIMCH1 (LIM and calponin homology domains 1)
- LYPLA1 (lysophospholipase 1)
- MCM2 (minichromosome maintenance complex component 2)
- MCM3 (minichromosome maintenance complex component 3)
- MLEC (malectin)
- MLLT11 (MLLT11 transcription factor 7 cofactor)
- MSMO1 (methylsterol monooxygenase 1)
- MTHFD2 (methylenetetrahydrofolate dehydrogenase (NADP+ dependent) 2, methenyltetrahydrofolate cyclohydrolase)
- MUC5B (mucin 5B, oligomeric mucus/gel-forming)
- NNMT (nicotinamide N-methyltransferase)
- P4HA2 (prolyl 4-hydroxylase subunit alpha 2)
- PAICS (phosphoribosylaminoimidazole carboxylase and phosphoribosylaminoimidazolesuccinocarboxamide synthase)
- PCNA (proliferating cell nuclear antigen)
- PGAM1 (phosphoglycerate mutase 1)
- PGK1 (phosphoglycerate kinase 1)
- PGM1 (phosphoglucomutase 1)
- PHGDH (phosphoglycerate dehydrogenase)
- PIR (pirin)
- POLE2 (DNA polymerase epsilon 2, accessory subunit)
- PRPS1 (phosphoribosyl pyrophosphate synthetase 1)
- RGS1 (regulator of G protein signaling 1)
- S100A2 (S100 calcium binding protein A2)
- S100A4 (S100 calcium binding protein A4)
- SCNN1A (sodium channel epithelial 1 subunit alpha)
- SLC16A3 (solute carrier family 16 member 3)
- SLPI (secretory leukocyte peptidase inhibitor)
- SRGN (serglycin)
- STAT1 (signal transducer and activator of transcription 1)
- SUB1 (SUB1 regulator of transcription)
- TAGLN2 (transgelin 2)
- TARS1 (threonyl-tRNA synthetase 1)
- TDO2 (tryptophan 2,3-dioxygenase)
- TMEM176B (transmembrane protein 176B)
- TMEM47 (transmembrane protein 47)
- TMEM97 (transmembrane protein 97)
- TSKU (tsukushi, small leucine rich proteoglycan)
- TXN (thioredoxin)
- UPP1 (uridine phosphorylase 1)
- WARS1 (tryptophanyl-tRNA synthetase 1)
- WFDC2 (WAP four-disulfide core domain 2)
